Bosentan (hydrate)_RPMI-7951
Homo sapiens, Harmonizome dataset Tahoe Therapeutics Tahoe 100M Perturbation Atlas

Bosentan (hydrate) perturbation in RPMI-7951 cell line (Tahoe Therapeutics)

Set type: drug perturbation
Association: gene-drug perturbation associations by differential expression of gene following drug perturbation
Measurement: gene expression by RNA-seq

Increased expression (100):
- ZNF292 (zinc finger protein 292)
- CENPF (centromere protein F)
- HSP90AB1 (heat shock protein 90 alpha family class B member 1)
- HIF1A (hypoxia inducible factor 1 subunit alpha)
- ITGB1 (integrin subunit beta 1)
- ATP13A3 (ATPase 13A3)
- UBA6 (ubiquitin like modifier activating enzyme 6)
- CD109 (CD109 molecule)
- ECT2 (epithelial cell transforming 2)
- UBR5 (ubiquitin protein ligase E3 component n-recognin 5)
- TFG (trafficking from ER to golgi regulator)
- TOP2A (DNA topoisomerase II alpha)
- NUP58 (nucleoporin 58)
- ELL2 (elongation factor for RNA polymerase II 2)
- NAMPT (nicotinamide phosphoribosyltransferase)
- INSIG2 (insulin induced gene 2)
- EYA1 (EYA transcriptional coactivator and phosphatase 1)
- ANLN (anillin, actin binding protein)
- YWHAQ (tyrosine 3-monooxygenase/tryptophan 5-monooxygenase activation protein theta)
- MAP4K4 (mitogen-activated protein kinase kinase kinase kinase 4)
- PTBP2 (polypyrimidine tract binding protein 2)
- ESYT2 (extended synaptotagmin 2)
- ACTR3 (actin related protein 3)
- PTPN14 (protein tyrosine phosphatase non-receptor type 14)
- SMC4 (structural maintenance of chromosomes 4)
- XPO1 (exportin 1)
- RBPJ (recombination signal binding protein for immunoglobulin kappa J region)
- OGA (O-GlcNAcase)
- CCNL1 (cyclin L1)
- KIF5B (kinesin family member 5B)
- MSN (moesin)
- FAM13A (family with sequence similarity 13 member A)
- DIAPH3 (diaphanous related formin 3)
- HELZ (helicase with zinc finger)
- YEATS2 (YEATS domain containing 2)
- BNIP3 (BCL2 interacting protein 3)
- ADAM17 (ADAM metallopeptidase domain 17)
- BCLAF1 (BCL2 associated transcription factor 1)
- SUCO (SUN domain containing ossification factor)
- HNRNPDL (heterogeneous nuclear ribonucleoprotein D like)
- GPCPD1 (glycerophosphocholine phosphodiesterase 1)
- GNAI3 (G protein subunit alpha i3)
- INPP4B (inositol polyphosphate-4-phosphatase type II B)
- CKAP5 (cytoskeleton associated protein 5)
- CDC73 (cell division cycle 73)
- NAV2 (neuron navigator 2)
- KDM3A (lysine demethylase 3A)
- LUC7L3 (LUC7 like 3 pre-mRNA splicing factor)
- NGLY1 (N-glycanase 1)
- KIF4A (kinesin family member 4A)
- RB1CC1 (RB1 inducible coiled-coil 1)
- DHX15 (DEAH-box helicase 15)
- GOLGA4 (golgin A4)
- PNISR (PNN interacting serine and arginine rich protein)
- TRA2A (transformer 2 alpha homolog)
- TPX2 (TPX2 microtubule nucleation factor)
- PPP2R2A (protein phosphatase 2 regulatory subunit Balpha)
- CENPE (centromere protein E)
- SGO2 (shugoshin 2)
- TBL1XR1 (TBL1X/Y related 1)
- KIF23 (kinesin family member 23)
- HMGB2 (high mobility group box 2)
- ATP2C1 (ATPase secretory pathway Ca2+ transporting 1)
- ARHGAP12 (Rho GTPase activating protein 12)
- CYLD (CYLD lysine 63 deubiquitinase)
- NPM1 (nucleophosmin 1)
- GAS2L3 (growth arrest specific 2 like 3)
- TMF1 (TATA element modulatory factor 1)
- PICALM (phosphatidylinositol binding clathrin assembly protein)
- CTNNB1 (catenin beta 1)
- ELP2 (elongator acetyltransferase complex subunit 2)
- RTN4 (reticulon 4)
- RLF (RLF zinc finger)
- MLLT10 (MLLT10 histone lysine methyltransferase DOT1L cofactor)
- RAD23B (RAD23 nucleotide excision repair protein B)
- ZNF148 (zinc finger protein 148)
- CLIP4 (CAP-Gly domain containing linker protein family member 4)
- ACBD3 (acyl-CoA binding domain containing 3)
- PPP1CB (protein phosphatase 1 catalytic subunit beta)
- PPME1 (protein phosphatase methylesterase 1)
- RNF145 (ring finger protein 145)
- GBE1 (1,4-alpha-glucan branching enzyme 1)
- MKI67 (marker of proliferation Ki-67)
- NEK7 (NIMA related kinase 7)
- NRIP1 (nuclear receptor interacting protein 1)
- SPRED1 (sprouty related EVH1 domain containing 1)
- CKAP2 (cytoskeleton associated protein 2)
- HNRNPA3 (heterogeneous nuclear ribonucleoprotein A3)
- KMT2E (lysine methyltransferase 2E (inactive))
- PHC3 (polyhomeotic homolog 3)
- MEF2A (myocyte enhancer factor 2A)
- RNMT (RNA guanine-7 methyltransferase)
- TENT2 (terminal nucleotidyltransferase 2)
- TP53BP1 (tumor protein p53 binding protein 1)
- ARHGAP11A (Rho GTPase activating protein 11A)
- LCORL (ligand dependent nuclear receptor corepressor like)
- SKIC3 (SKI3 subunit of superkiller complex)
- TGFBR1 (transforming growth factor beta receptor 1)
- NBAS (NBAS subunit of NRZ tethering complex)
- NUF2 (NUF2 component of NDC80 kinetochore complex)

Decreased expression (100):
- VIM (vimentin)
- FN1 (fibronectin 1)
- GAPDH (glyceraldehyde-3-phosphate dehydrogenase)
- MT2A (metallothionein 2A)
- FTL (ferritin light chain)
- TMSB10 (thymosin beta 10)
- HLA-B (major histocompatibility complex, class I, B)
- COL1A1 (collagen type I alpha 1 chain)
- B2M (beta-2-microglobulin)
- SPARC (secreted protein acidic and cysteine rich)
- COL1A2 (collagen type I alpha 2 chain)
- HSPA5 (heat shock protein family A (Hsp70) member 5)
- FRMD4A (FERM domain containing 4A)
- COL5A1 (collagen type V alpha 1 chain)
- COL6A2 (collagen type VI alpha 2 chain)
- TIMP3 (TIMP metallopeptidase inhibitor 3)
- NDRG1 (N-myc downstream regulated 1)
- PSD3 (pleckstrin and Sec7 domain containing 3)
- SERPINE1 (serpin family E member 1)
- TGFBI (transforming growth factor beta induced)
- CDH13 (cadherin 13)
- EXT1 (exostosin glycosyltransferase 1)
- COL6A1 (collagen type VI alpha 1 chain)
- SP100 (SP100 nuclear body protein)
- LOXL2 (lysyl oxidase like 2)
- ANXA2 (annexin A2)
- PKM (pyruvate kinase M1/2)
- NAV1 (neuron navigator 1)
- ABL2 (ABL proto-oncogene 2, non-receptor tyrosine kinase)
- EGR1 (early growth response 1)
- FAM20C (FAM20C golgi associated secretory pathway kinase)
- ITPR1 (inositol 1,4,5-trisphosphate receptor type 1)
- RAB7A (RAB7A, member RAS oncogene family)
- HSP90B1 (heat shock protein 90 beta family member 1)
- AGAP1 (ArfGAP with GTPase domain, ankyrin repeat and PH domain 1)
- CALR (calreticulin)
- RPLP1 (ribosomal protein lateral stalk subunit P1)
- PALM2AKAP2 (PALM2 and AKAP2 fusion)
- AHNAK (AHNAK nucleoprotein)
- PTMA (prothymosin alpha)
- ZBTB38 (zinc finger and BTB domain containing 38)
- IGFBP3 (insulin like growth factor binding protein 3)
- HLA-A (major histocompatibility complex, class I, A)
- IER3 (immediate early response 3)
- TPM4 (tropomyosin 4)
- MMP14 (matrix metallopeptidase 14)
- RPL35A (ribosomal protein L35a)
- PTPRG (protein tyrosine phosphatase receptor type G)
- PARP14 (poly(ADP-ribose) polymerase family member 14)
- APCDD1L (APC down-regulated 1 like)
- TFPI2 (tissue factor pathway inhibitor 2)
- TPM1 (tropomyosin 1)
- RPS19 (ribosomal protein S19)
- ACTG1 (actin gamma 1)
- RABGEF1 (RAB guanine nucleotide exchange factor 1)
- TPT1 (tumor protein, translationally-controlled 1)
- TMEM178B (transmembrane protein 178B)
- HLA-C (major histocompatibility complex, class I, C)
- INHBA (inhibin subunit beta A)
- NRP1 (neuropilin 1)
- ZSWIM6 (zinc finger SWIM-type containing 6)
- LMNA (lamin A/C)
- IQCJ-SCHIP1 (IQCJ-SCHIP1 readthrough)
- CXCL8 (C-X-C motif chemokine ligand 8)
- GNB1 (G protein subunit beta 1)
- RALY (RALY heterogeneous nuclear ribonucleoprotein)
- IFI6 (interferon alpha inducible protein 6)
- MARCKS (myristoylated alanine rich protein kinase C substrate)
- ZC3HAV1 (zinc finger CCCH-type containing, antiviral 1)
- CTSB (cathepsin B)
- TGFB1 (transforming growth factor beta 1)
- LRRFIP1 (LRR binding FLII interacting protein 1)
- TNS3 (tensin 3)
- VCL (vinculin)
- H1-0 (H1.0 linker histone)
- HM13 (histocompatibility minor 13)
- COL5A3 (collagen type V alpha 3 chain)
- RPS8 (ribosomal protein S8)
- P4HB (prolyl 4-hydroxylase subunit beta)
- TNNC1 (troponin C1, slow skeletal and cardiac type)
- RND3 (Rho family GTPase 3)
- GNAS (GNAS complex locus)
- HDLBP (high density lipoprotein binding protein)
- INTS6 (integrator complex subunit 6)
- FBN1 (fibrillin 1)
- EGFR (epidermal growth factor receptor)
- RRBP1 (ribosome binding protein 1)
- POTEF (POTE ankyrin domain family member F)
- GLIS3 (GLIS family zinc finger 3)
- SLIT2 (slit guidance ligand 2)
- RPL37A (ribosomal protein L37a)
- HERC4 (HECT and RLD domain containing E3 ubiquitin protein ligase 4)
- LOC102724023 (glutamine amidotransferase class 1 domain containing 3B)
- NPAS2 (neuronal PAS domain protein 2)
- IFITM3 (interferon induced transmembrane protein 3)
- SERF2 (small EDRK-rich factor 2)
- ICAM1 (intercellular adhesion molecule 1)
- S100A9 (S100 calcium binding protein A9)
- MMP2 (matrix metallopeptidase 2)
- SVIL (supervillin)
